Organism: Rattus norvegicus
Source: Enrichr library TG GATES 2020
Set type: genes differentially expressed in rat or human cells and tissues after a compound
Resource: https://toxico.nibiohn.go.jp/english/

Genes (50):
- Kcnk5 (potassium two pore domain channel subfamily K member 5)
- Irf2bp2 (interferon regulatory factor 2 binding protein 2)
- Kng2 (kininogen 2)
- Ccl21 (C-C motif chemokine ligand 21)
- Elovl2 (ELOVL fatty acid elongase 2)
- Dynlt3 (dynein light chain Tctex-type 3)
- Uba5 (ubiquitin-like modifier activating enzyme 5)
- IGHM
- Bco1 (beta-carotene oxygenase 1)
- Ca2 (carbonic anhydrase 2)
- Anxa3 (annexin A3)
- Rnf6 (ring finger protein 6)
- Sall1 (spalt-like transcription factor 1)
- Raph1 (Ras association (RalGDS/AF-6) and pleckstrin homology domains 1)
- Etv6 (ETS variant transcription factor 6)
- Aox1 (aldehyde oxidase 1)
- Rbm26 (RNA binding motif protein 26)
- Hycc2 (hyccin PI4KA lipid kinase complex subunit 2)
- Slc35c2 (solute carrier family 35 member C2)
- Ccnd1 (cyclin D1)
- Ptgis (prostaglandin I2 synthase)
- MCHM2
- B4galt5 (beta-1,4-galactosyltransferase 5)
- Aldh1a1 (aldehyde dehydrogenase 1 family, member A1)
- Crat (carnitine O-acetyltransferase)
- Herpud1 (homocysteine inducible ER protein with ubiquitin like domain 1)
- Zfp62 (zinc finger protein 62)
- Tnfrsf11b (TNF receptor superfamily member 11B)
- Cyp17a1 (cytochrome P450, family 17, subfamily a, polypeptide 1)
- Pggt1b (protein geranylgeranyltransferase type I subunit beta)
- Stac3 (SH3 and cysteine rich domain 3)
- Igfbp2 (insulin-like growth factor binding protein 2)
- Tent4a (terminal nucleotidyltransferase 4A)
- Proser2 (proline and serine rich 2)
- Lcn2 (lipocalin 2)
- Agpat3 (1-acylglycerol-3-phosphate O-acyltransferase 3)
- Rasgef1b (RasGEF domain family, member 1B)
- Ugt2b34l1 (UDP glucuronosyltransferase 2 family, polypeptide B34 like 1)
- Sds (serine dehydratase)
- Pus3 (pseudouridine synthase 3)
- Lpin1 (lipin 1)
- LOC102547242 (uncharacterized LOC102547242)
- Tfrc (transferrin receptor)
- Mx2 (MX dynamin like GTPase 2)
- Unc5cl (unc-5 family C-terminal like)
- Crot (carnitine O-octanoyltransferase)
- Acsm2 (acyl-CoA synthetase medium-chain family member 2)
- Slc6a6 (solute carrier family 6 member 6)
- Pla2g2a (phospholipase A2 group IIA)
- P2rx5 (purinergic receptor P2X 5)

Set: 7d ROT
